Organism: Homo sapiens
Source: Harmonizome dataset LINCS L1000 CMAP Signatures of Differentially Expressed Genes for Small Molecules
Set type: small molecule perturbation
Association: gene-small molecule associations by differential expression of gene following small molecule perturbation
Measurement: gene expression by L1000 assay

Increased expression (66):
1060P11.3, ADM, AMIGO2, ANXA1, APOC1, ATF3, BAG3, BAMBI, BID, BMP4, BPHL, CD200, CD24, CHAC1, CRABP1, CRELD2, CRIP2, CTNNAL1, DDIT3, DMTF1, DNAJB1, DUSP1, DUSP5, DUSP6, EGR1,
ETS1, FABP5, FOS, FOSB, GADD45B, GATA2, GNG11, H2AC8, H2BC8, HES1, HLA-DQA1, HMOX1, HSPA1A, HSPA2, HSPA6, HSPH1, ID2, IER2, IER5, IKZF1, INPP4B, JUNB, KLF4, KRT5, MT1G,
MT1H, MT1HL1, PELI1, PPP1R15A, PTGDS, RGS2, RPL39L, S100A10, S100A8, SCGB2A2, SLC12A2, SRSF7, TCTN1, TRIB1, TXNL4B, ZNF586

Decreased expression (45):
- AKAP11 (A-kinase anchoring protein 11)
- ANK3 (ankyrin 3)
- ASPN (asporin)
- B4GALT1 (beta-1,4-galactosyltransferase 1)
- BACE2 (beta-secretase 2)
- BDH1 (3-hydroxybutyrate dehydrogenase 1)
- BST2 (bone marrow stromal cell antigen 2)
- BTBD3 (BTB domain containing 3)
- COL4A5 (collagen type IV alpha 5 chain)
- COL5A1 (collagen type V alpha 1 chain)
- CYP4B1 (cytochrome P450 family 4 subfamily B member 1)
- DHRS1 (dehydrogenase/reductase 1)
- DLG5 (discs large MAGUK scaffold protein 5)
- DMD (dystrophin)
- EBP (EBP cholestenol delta-isomerase)
- EDNRA (endothelin receptor type A)
- GET1 (guided entry of tail-anchored proteins factor 1)
- GLIPR1 (GLI pathogenesis related 1)
- GRWD1 (glutamate rich WD repeat containing 1)
- HOXA5 (homeobox A5)
- ICAM1 (intercellular adhesion molecule 1)
- ITPR1 (inositol 1,4,5-trisphosphate receptor type 1)
- LPCAT1 (lysophosphatidylcholine acyltransferase 1)
- LRIG1 (leucine rich repeats and immunoglobulin like domains 1)
- MGP (matrix Gla protein)
- MICAL2 (microtubule associated monooxygenase, calponin and LIM domain containing 2)
- MSLN (mesothelin)
- NFKBIA (NFKB inhibitor alpha)
- PRDX2 (peroxiredoxin 2)
- PSD3 (pleckstrin and Sec7 domain containing 3)
- RAB31 (RAB31, member RAS oncogene family)
- RNASE1 (ribonuclease A family member 1, pancreatic)
- RPS11 (ribosomal protein S11)
- SELENBP1 (selenium binding protein 1)
- SLC39A6 (solute carrier family 39 member 6)
- SLK (STE20 like kinase)
- SUB1 (SUB1 regulator of transcription)
- TLCD3A (TLC domain containing 3A)
- TNS1 (tensin 1)
- TSPYL4 (TSPY like 4)
- USP9X (ubiquitin specific peptidase 9 X-linked)
- WDR6 (WD repeat domain 6)
- YTHDF1 (YTH N6-methyladenosine RNA binding protein F1)
- ZBTB18 (zinc finger and BTB domain containing 18)
- ZNF185 (zinc finger protein 185 with LIM domain)

Gene set: BRD-A49848186_-666_HA1E_6.0_h_10.0_um
